Organism: Homo sapiens
Source: Harmonizome dataset LINCS L1000 CMAP Signatures of Differentially Expressed Genes for Small Molecules
Set type: small molecule perturbation
Association: gene-small molecule associations by differential expression of gene following small molecule perturbation
Measurement: gene expression by L1000 assay

Increased expression (52):
- 1060P11.3
- AARS1 (alanyl-tRNA synthetase 1)
- ABAT (4-aminobutyrate aminotransferase)
- ASNS (asparagine synthetase (glutamine-hydrolyzing))
- ASS1 (argininosuccinate synthase 1)
- ATF3 (activating transcription factor 3)
- BASP1 (brain abundant membrane attached signal protein 1)
- CARS1 (cysteinyl-tRNA synthetase 1)
- CD24 (CD24 molecule)
- CLIC4 (CLIC family member 4)
- CRISPLD2 (cysteine rich secretory protein LCCL domain containing 2)
- CYP1B1 (cytochrome P450 family 1 subfamily B member 1)
- DDC (dopa decarboxylase)
- DDIT4 (DNA damage inducible transcript 4)
- EIF4EBP1 (eukaryotic translation initiation factor 4E binding protein 1)
- EPRS1 (glutamyl-prolyl-tRNA synthetase 1)
- GARS1 (glycyl-tRNA synthetase 1)
- GATA6 (GATA binding protein 6)
- GRB10 (growth factor receptor bound protein 10)
- HMGCS1 (3-hydroxy-3-methylglutaryl-CoA synthase 1)
- IDI1 (isopentenyl-diphosphate delta isomerase 1)
- IGHM (immunoglobulin heavy constant mu)
- IGL (immunoglobulin lambda locus)
- IGLJ3 (immunoglobulin lambda joining 3)
- INSIG1 (insulin induced gene 1)
- JCHAIN (joining chain of multimeric IgA and IgM)
- LDLR (low density lipoprotein receptor)
- MAPT (microtubule associated protein tau)
- MARCKS (myristoylated alanine rich protein kinase C substrate)
- MSMO1 (methylsterol monooxygenase 1)
- MTHFD2 (methylenetetrahydrofolate dehydrogenase (NADP+ dependent) 2, methenyltetrahydrofolate cyclohydrolase)
- NIBAN1 (niban apoptosis regulator 1)
- NSDHL (NAD(P) dependent 3-beta-hydroxysteroid dehydrogenase NSDHL)
- NUPR1 (nuclear protein 1, transcriptional regulator)
- PCK2 (phosphoenolpyruvate carboxykinase 2, mitochondrial)
- PHGDH (phosphoglycerate dehydrogenase)
- POU2AF1 (POU class 2 homeobox associating factor 1)
- PSAT1 (phosphoserine aminotransferase 1)
- PTGDS (prostaglandin D2 synthase)
- SEL1L3 (SEL1L family member 3)
- SFRP1 (secreted frizzled related protein 1)
- SLC38A1 (solute carrier family 38 member 1)
- SLC7A11 (solute carrier family 7 member 11)
- SLC7A5 (solute carrier family 7 member 5)
- SORD (sorbitol dehydrogenase)
- STC2 (stanniocalcin 2)
- TARS1 (threonyl-tRNA synthetase 1)
- TFF1 (trefoil factor 1)
- TSC22D3 (TSC22 domain family member 3)
- XBP1 (X-box binding protein 1)
- XPOT (exportin for tRNA)
- YARS1 (tyrosyl-tRNA synthetase 1)

Decreased expression (11):
APLP2, ATP9A, CADM1, CDK6, CLEC2B, EFNA1, EIF5A, GRB7, PLK1, PMP22, ST18

Gene list: BRD-A08610364_NCGC00181375-01_VCAP_6.0_h_10.0_um
